Organism: Homo sapiens
Source: Enrichr library LINCS L1000 Chem Pert
Set type: genes differentially expressed after treatment with a drug or compound
Resource: https://clue.io/

Up-regulated or higher (247):
AASS ABHD2 ABR ACD ACO2 ADAMTS7 ADRA1A AGRN AIRIM AK2 AKAP8L AKAP9 AKR1B1 ANKRA2 ANP32A AP2S1 APEH APMAP APOE APOO APPL2 AQP1 ARC ARHGAP33 ARHGAP35
ARHGEF10 ARHGEF3 ASRGL1 ATP11A ATP1B1 ATP1B2 ATP5F1D AURKA BAP1 BATF BCLAF1 BEX4 BRD3OS BSPRY BTF3P11 C11orf71 C1QA C2orf42 C5 CACNA1B CACNA1D CALM3 CAT CBLL1 CBX3
CCDC25 CCDC59 CCKBR CCL25 CCND1 CCND2 CCR9 CD44 CDC14B CDH3 CDKN1C CEACAM1 CEP104 CEP76 CFH CHD8 CHMP4A CLEC16A CMAS COL1A1 COPZ2 CPD CXCL10 CYLD DDX28
DICER1 DLEC1 DNAH6 DNMT1 DSG2 DTNA DYNC1LI2 EDEM3 EI24 EN1 ENDOU ENPP1 EPS8 ERG EXOSC4 EZH1 FAM131B FAM174C FBXL12 FBXO21 FN1 FNBP1 FOSL2 FOXC2 FOXM1
FOXRED2 FSCN1 G6PC2 GABRB3 GNAZ GPR107 GRM1 GSC2 GTF2E2 HADHA HAUS5 HAVCR1 HERC6 HIGD1B HIGD2A HINT1 HNF4A HNF4G HNRNPAB HOMER2 HSP90B1 HSPG2 HSPH1 HTR5A IGFBP1
IGHM IL16 IRS4 ITGB1 ITGB1BP1 ITGB3 ITM2B JPT2 KAT7 KCNJ12 KCNK1 KHDRBS3 KIF18B KLHL26 LAMB4 LAP3 LIMCH1 LMX1B LOX LOXL1 LRP2 LRPAP1 MAPK11 MAPK1IP1L MAU2
MELK MIS18A MLEC MNAT1 MPC2 MPIG6B MPP3 MSX1 MTCL2 MYCBP MYOZ2 NABP1 NOSIP NPBWR2 NPEPL1 NPM1 NPR3 NPTN NPTX1 NQO2 NR0B1 NR0B2 NR2F6 NR3C1 NREP
NUDT7 NUSAP1 OAT ODR4 OR10H2 P4HA2 PAGR1 PCNA PHGDH PKLR PLCB3 PLCE1 PLEC PLSCR2 PMAIP1 PMP22 PPP1R14B PRCP PRX PRY PSMB5 PTK2B PTPRF PUDP RAD50
RARB RASA3 REEP4 REEP5 REG1CP RER1 RFC5 RFPL2 RFX1 RHOV RITA1 RNF167 RPA1 RREB1 SFRP1 SLC19A4P SLC27A3 SLC29A1 SOX11 SPAG7 ST3GAL6 TAF4 TAFAZZIN TANC2 TBC1D1
TCERG1 TCP10L3 TG TGFB2 THY1 TIMM8A TKFC TNK2 TRAM2 TRIM13 UBE2C UBQLN2 UTP14A VAV3 VWA7 WASHC3 XPO7 YME1L1 ZFAND5 ZNF512B ZNF586 ZXDB

Down-regulated or lower (218):
RPL23AP7, C2, RRN3, CRYZ, ANK1, PRKAR1B, ARID1A, GCAT, BHLHE40, SHC1, NENF, EYA2, BLNK, CLDN18, CD209, TRMO, CSNK2A1, FEV, DNAJC4, CASKIN2, AGK, DOCK6, EVA1B, GABRP, EBP,
ATF7IP, ASAP3, DPF2, EMC9, CCT3, HOXB6, COL4A6, DNAH3, AAMDC, CLEC5A, PTGS1, TLE6, SLITRK2, CEP97, CCR10, BLVRA, EPB41L1, DUSP3, ELK1, DHRS7B, DYNLL1, BTN3A1, DDR1, GMIP, FAM163A,
CSPG4, NT5DC2, DOT1L, KCNK15, FGF18, GATA3, DAG1, ADGRB3, GUCY1A2, SHB, STX4, TRIM2, ANXA2, PIN1, EFNA4, ATP6V1D, MIR9-1HG, ADAM3A, GABPB1-IT1, CACNA1I, CDC6, RAB4A, PSME1, SCARB1, CAPRIN2,
H2BC8, ADM, DSCR4, FGFR1, APBA3, ADCY2, RUVBL1, HESX1, POP4, BBIP1, ACSBG1, BLOC1S1, PEBP1, NRAS, BABAM2, GZMK, ALDH6A1, LAGE3, EGFR, KDSR, CRYAB, COL5A1, DAXX, RAC2, ACRV1,
CEP83, ATP5MG, JMJD6, GFRA3, RADX, ETF1, ABCD1, CADM3, STAT5B, RALB, CDH18, GLCE, HROB, GNG11, B4GALT1, NFIL3, SOCS2, CD47, BCAR3, BRD3, LRRC41, PVRIG, FN1, SUGCT, ATP6V0A2,
CPNE6, PUM2, BCAP29, CES3, CEACAM5, CHL1, APOBR, ATP2C1, ATXN7L1, LSR, ABHD5, CNOT7, AMD1, DDR2, CLN3, SMARCA4, PAICS, HCN2, CABP1, AKT1, CPSF7, CYP1A1, CACNB1, FXYD6, CYB5R2,
ASTN1, NTRK2, DCK, BLCAP, FDFT1, CDH2, H2AC8, GP2, DHRS2, JADE2, KCNN2, FCER2, ACTB, RPN1, CSTF1, HFE, CAPN1, COPE, DLD, CLUL1, CTNNA1, TXNL4B, GALE, TNFRSF4, NOX1,
NALF2, ATP7A, ANAPC5, PTK2, ELF4, LINC01565, OXCT1, PPP1R17, RTN2, CLIC4, EIF2B3, FOXG1, CD27, FLAD1, HSD17B12, CD69, SACK1E, DEGS1, BMP7, NPRL3, LINC00574, GFI1B, CHIC2, FAM50A, FOXK2,
CCDC33, HLA-DRA, PCM1, BCL7A, ITGAE, CMAHP, ASB1, COPB2, GRM8, FXR1, FCGR2C, DYRK1A, PTPN1, ARHGAP25, RAB31, FPGT, ADO, ADAM5

Set: CPC006 A375 24H-chemistry 2804-10.0
